7d DEN
Rattus norvegicus, Enrichr library TG GATES 2020

Set type: genes differentially expressed in rat or human cells and tissues after a compound
Resource: https://toxico.nibiohn.go.jp/english/

Genes (2759):
Qtman, Isoc2a, Otud7b, Sh2d4a, RT1-N3, Fhit, Rdx, Gne, Nme1, Cdc42se1, Fbxw17, Ehhadh, Polr2m, Psma2, Rnaseh2a, Gss, Trps1, Klkb1, Nat8, Cpq, Akr1c3, Ankrd44, Rab9a, Aamdc, Gys2,
Ang, Fxyd1, Klf11, Smoc1, Clec7a, Cyp8b1, Oaf, Dnase1l3, Ccne2, Nr1d2, Tshz1, Snrpa, Pcmtd2, Sec63, Msrb3, Mpi, Poc1b, Nceh1, Hyal2, Enpp2, Haus7, Cenpq, Slc17a2, Abcd1, Kcnj8,
Col1a2, Anxa4, Nop56, Dio1, Dpt, LOC501038, Cd68, Alox15, Arb2a, Gstm3, Arl4a, Eola1, Thoc6, Mms22l, Rasa3, Tom1, C1S1, Ramp2, Ms4a6a, Echdc3, Slco2a1, Ca14, Hip1, Lasp1, Ltbp1,
Cd63, Dck, Zcchc10, Jchain, Pla2g2d, Zcchc24, Cavin2, Anxa5, Pf4, C8g, Rpia, Uhrf1, Dapk1, Meis2, Fbxl17l1, GM20498, Cops9, Wdr48, Pilra, Igf2r, Dock10, Rab11fip1, Gkap1, Fgl2, Slc11a2,
Eif3k, Rassf1, Fkbp5, Col12a1, Ssu72, Frat2, S100a4, Wwc1, Hmox1, Slco1b2, Ino80c, Rbm34, Ugcg, Zfp511, Anxa2, Snd1, Bcl6b, Capn2, Noc4l, Cenpn, Lcp2, P2ry2, Slc6a6, Chd1, Chdh,
Thumpd3, Glyctk, Hbb-b1, Kcnn4, Unc45a, Apon, Csf2ra, Rbm8a, Pspc1, Gosr1, Daam1, Magi3, Atp6v1b2, Trim59, Ncaph, Lgmn, Abitram, Ctps1, Csgalnact2, Slain2, Myh10, Rcor3, Btbd3, Tnfrsf21, Rad18,
Nudt9, Tmem273, Etnk2, Pemt, Eppk1, Cog6, Fmo1, Kif16b, Clec10a, Slc22a8, Itpk1, Clu, Nfya, Mmp23, Tcf7l2, Vps13b, Gnai3, Arpc3, C2h5orf22, Dhcr7, Coasy, Gipc3, Ctrc, Iqgap3, Dbnl,
Psmg3, Hmmr, Tspo, Sec16b, Adam17, Xpot, Pik3c2g, Tspan13, C18h18orf54, Cinp, LILRB4A, Vmac, Tmem14a, Eci3, Rig1, Nsdhl, Btg3, Fhl2, Psmg4, Hcst, Cd302, Armc9, Hpf1, Gars1, Tle2,
Acot4, Pop7, Mrps33, S100a10, Slc46a1, Macrod1, Fbln5, Loxl1, Rps23, Rerg, Rnf166, Kras, Anp32b, Idi1, Fads1, Apaf1, RT1-Db1, Pin1, Efemp2, Zfp143, Esf1, Ppil4, Plscr2, S100a13, Tefm,
Prkag1, Syf2, Acad9, Lyar, Raph1, Macrod2, Prmt2ip, Mturn, Cgnl1, LOC102553701, Rbp7, Slc25a1, Nab2, Msra, Ly86, Cited4, Stxbp6, Bst2, Zfp219, Prkar1a, Cgn, Rexo2, Hgfac, Cryab, Abcb11,
Stard4, Igf2bp3, Ppan, Tmtc1, Slc7a7, Kifc1, LOC120102855, Ptms, LOC100911946, Sec13, Prmt5, Eif4e3, Kat2b, Rbp2, Tceal9, Gtf2h2, Nfib, Rbbp9, Spink1, Arl14ep, Lypla1, Bmp5, Stard10, Prpf38a, Hebp2,
Bambi, Slc10a1, Apoa2, Cdc23, Adrb2, Alkbh1, Irf1, Atrn, Sesn3, Card19, Fam13a, Bmf, Ciao2b, Eif3g, Vasp, Rbms1, Luc7l3, Smlr1, Csrp2, Ubr3, Etv5, Tlr8, Eif1ax, Plg, Mgam,
Plcb1, Nsf, Scarb1, Tep1, Klc4, Qprt, Alox5ap, Thrsp, Rap1b, Sema4g, Egr2, Smn1, Urad, Polg2, Nme4, Stxbp1, Acvr1, Pnn, Rab17, Polr1e, Mbl1, Slco2b1, Fars2, Cyfip2, Foxm1,
Mmp14, Adar, Ifitm3, Syngr1, Clcn5, Ccl24, Chchd6, Pex14, Cttn, Lims2, Unc93b1, Flvcr2, Efemp1, Rnps1, Rassf10, Axin2, Slc27a3, Rtn4rl1, C2h1orf162, Tcn2, Tmem127, Pdcd2, Rpp25, Pcsk7, Gtpbp4,
Gpx7, Slc43a1, Myo6, Tango6, Psca, Cd8a, Gphn, Echdc1, Alkbh5, Fam43a, Ascl2, Plekhg3, Micall1, Wfdc6a, Glipr1, Mtfr1, Ddx39b, Ahsp, Ccnb1, Saxo6, Adcy4, C5l1, Rrp12, Rnf25, Xkr8,
Shf, Cyba, Sugct, Rhpn2, Mt2, Mindy3, Lsp1, C2cd2l, Timp1, Nfam1, Rnase1l2, Dpp7, SCPRO2, Maged2, Ccl4, Fcgr1a, Miox, Plaur, Pelo, Ywhaz, Serpina3m, Slc35d2, Kifc3, Pcdh17, Sbspon,
Klhdc7a, Smyd3, Slc30a10, Pprc1, Akap12, Sult1c3, Nol7, Plk2, Plk5, LOC102548374, Ddhd1, Hopx, Gpr108, Tmsb15a, Fggy, Appl1, Lgsn, Chi3l1, Arl15, Tagln2, Abhd6, Cdca8, Ppp1r3b, Exosc4, Tmbim7,
Angptl4, Rassf4, Mreg, Jmjd6, Tm7sf2, Rab32, Dhtkd1, Msmo1, Slc12a4, Ubac1, Folr2, Itm2c, Inhbc, Serpina6, Them4, Gmfb, Tmem106b, Cenpt, Spsb1, Foxh1, Lbhd2, Akap8, Prelid3b, Klhl26, Klf12,
Mak16, Ppm1l, Cenpv, Haus4, Ppm1d, Ppfibp2, Gpr137b, Fn3k, Phlda2, Hpgds, Cidea, Ppic, Cct7, Hace1, Wnt4, Hcfc2, Pdia4, Tifab, Kctd13, Mgst3, S100a6, Ugp2, Lpl, Gpld1, Lyrm2,
Fads3, Igfbp7, Castor1, Fen1, Ap1s2, Eprs1, Sema3c, Extl1, Pdcl3, Zfyve16, Sptlc2, Mmut, Nsd3, Coro1a, Tsku, Nr5a2, Crebrf, Cox17, Spsb4, Irf6, Cd69, Ttpa, Alg1, Trpv2, Ggta1,
Aspg, Kif23, Tcf19, Rab3d, Pam16, Slc25a3, Ormdl3, Nt5c3b, Xpo1, Cyp20a1, Tbl1x, Gcnt1, Ccrl2, Rab31, Ubr2, Rbbp8, Acbd3, Mcl1, Stx2, Bbs9, Nxpe2, Ssx2ip, Tap1, Egr1, Sparcl1,
Cavin3, Orc4, Rps16, Lrig3, Vwa8, Cdo1, Mtcl2, Cd200r1, Irx1, Dph3, Pias3, Epb41l2, LOC100911806, Lmf1, Antxr2, Ikbip, Arsb, St6gal1, Rcsd1, Dpyd, Cdk11b, Ube2k, Prss32, Cdh13, LOC102546766,
Lmnb2, Ggact, Slc12a5, Ago2, Prune2, LOC102546572, Nectin3, Timm29, Kcnk4, Qtrt1, Cxadr, Hcls1, Wwox, Cd300a, Ube2s, Ndrg1, Mlec, Htatip2, Evc, Map1lc3a, Mat1a, Aff4, Anxa3, Ipo11, Depdc5,
Stac3, Plod1, Aldh1a3, Rtp3, Tlr4, Knstrn, Akr7a3, Umps, Cask, Mavs, Nsmce1, Tmem150a, Wdr11, Hapln3, Ccdc93, Steap2, Fabp4, Ergic2, Inhba, Polr3g, Nmd3, Tk1, Perp, Crem, Aig1,
Agpat5, Dyrk3, Errfi1, Slc35e3, Echdc2, Srsf6, Evl, Sptan1, Ltc4s, Cdr2, Ube2c, Ptpn18, Sertad1, Zfand2a, Mapre1, C1h16orf54, Bin2, C3ar1, Pak1ip1, Wdr12, Tff3, Cxcr4, Fbn1, Atosa, Tubb4b,
Cst7, Rcbtb2, Vim, Mims2, H2al2l, Cyp2d4, Cd37, Cyp2c23, Hpse, Rnf213, Phtf1, Rpl23, Duoxa1, Ezh2, Ddx21, Tmem35b, Plaat3, Psap, Tsc22d2, Ccdc68, Rab13, Ctsc, Mcf2l, Ttc28, Tnfrsf11b,
C1h19orf33, Pggt1b, Trim26, Ca8, Hsd17b2, Eaf2, Mylip, Kdsr, Arpp19, Arhgap25, Itgb3bp, Ptprn, Yeats4, Cib2, Csnk1e, Sulf2, Llph, Rtca, Map4k4, Paqr8, Sec14l1, Dlgap4, Slc22a25, Sike1, Slc19a2,
Ten1, Col6a2, Tpr, Anapc2, Eps8l2, Tmem163, Hook1, Nt5e, Mcm7, Stk24, Odc1, Rnls, Slc50a1, P2ry12, S1pr3, Mlxipl, Capza1, Svbp, Jrk, Mrpl48, Kazald1, Spin4, Asns, Lyst, Cpne2,
Adgrv1, Egln3, Elk3, Itgax, Cab39, C1h11orf24, Ube2n, Slc8a1, Pfdn4, Pnpla3, Rcan2, RT1-M3-1, Ctsl, Dennd2d, Tspan8, Ccna2, Rcbtb1, Dctpp1, Fxyd6, Bcl7c, Pon3, Xrcc1, Rbck1, Irgm2, Atp6v1a,
Gart, Itgav, Pter, Ccno, Slc25a48, Cyp7a1, Pmvk, Smagp, Ptprc, Pfn1, Klrg1, Aif1, Odf2, Sigirr, Smc4, Cep170b, Hsf1, Cadm1, Prkcb, Lxn, Tmem178a, Cks2, Fkbp11, TRBV29, Ect2,
Smim14, Cmpk2, Hps3, 2810025M15Rikl, Immp2l, Thbd, Ddit4, Sfxn3, Ripply1, Tmem250, Klhl24, Serpinf2, Tdg, F9, Eps15, Kyat1, Ncapd2, Tex10, Rae1, Man1a1, LOC100911553, Mup4l1, Slc35f6, Ipo5, Cndp1,
Gstk1, Birc5, Pstk, Rabep1, Itgb4, Bcas3, Vav1, Calhm2, Hnf4a, Lgals2, Albfm1, Ddc, Ddah1, Nthl1, Ucp2, Bloc1s2, Igsf8, Pak1, Mmd, Zdhhc23, Ripk3, S1pr1, Maob, Polr1d, Cap1,
Zfp592, Casp3, Lzts3, Heph, Acox3, Zfp451, Phf20, Akr1c19, Nolc1, Ofd1, Arhgef2, Scn1b, Slc22a7, Ahcyl2, Actc1, Ly96, Pdcd11, Cct5, Ednra, Fcer1g, Trim35, Chpt1, Ano7, Cd86, LOC102546432,
Krt87, Il33, Camsap2, Cyb5r3, Apoa4, Abcc4, Ppp2r1b, Arhgap42, Aldh1b1, Lig4, Acadsb, Lrp10, Svop, Nrep, Pals1, Nfe2, Gpr155, Nxt2, Atg14, Akr1b15, C1qa, Pklr, Ppp1r7, Pxdc1, Adm,
Dock9, Cd46, Asah1, Sdc2, Rnf145, Slc22a23, Map3k4, Aadac, Serpina4, Mrps18b, St3gal5, Cd200r1l, Epha3, Ezr, Tagln, Mrpl49, Bex2, Dlgap5, Bex4, Proser2, Snx18, Rsad2, Cxcl12, Maff, Gca,
Sac3d1, Impa2, Klf15, Id1, Slc25a36, Prc1, Tfdp2, Trappc2, Mix23, Rita1, Cr1l, Pgrmc2, Trim2, Aprt, Pdp1, Dusp7, Tfpi, Pglyrp1, Prmt2, Cd3g, Stk4, Oga, Snx10, Shcbp1, Abhd14b,
Mterf3, Atf3, Upp1, Procr, Sh3gl3, Trhde, Pbdc1, Dennd2c, Exo5, Inhbe, Ets2, Pbk, Tlr2, Thrb, Runx1, Tob2, Tek, Arhgef28, H19, A1cf, Laptm4b, Tm6sf1, Dst, Slc22a30, Flywch2,
Srgn, Ttc33, Limk2, Aqp7, Pfkfb3, Fxyd5, Hpn, G0s2, Siral2, Lamb1, Gfpt2, Sft2d2, Slc38a3, Otulinl, GM9833, Ebna1bp2, Id4, AKR7A5, Serpina7, Pgam5, Sult1c2a, Slc13a3, Pmm2, Tmem43, Synj1,
Atr, App, Nfkb2, H2-q7-ps1, Tox3, Isg20, Hamp, Cyp4f17, Rangrf, Stk10, Aacs, Mki67, Slc1a2, Itga9, Susd2, Efna1, Omd, Kif20b, Lipc, Junb, Pip4p2, Gemin7, Pold4, Pdss2, Vtn,
PSME2B, Sfpq, Zng1a, Gpatch4, Zfp36l2, Cd79b, Cybb, Cd74, Blvra, Rab7b, Cobll1, Lilra5, Tmem26, Cdk7, Islr, Rassf6, Ccng1, Wsb2, Pip4k2a, Hhex, Plpp4, Tns3, Snrpf, Sirpa, Gstz1,
Eif2b3, Actn2, Fabp2, Slc23a2, Cipc, Ephx1, Awat1, Gstm7, Fbln1, Ss18, Itih4, Fzd2, Abca8a, Bcl2l1, Bean1, Harbi1, Btbd10, Rex1bd, Prlr, Cfhr4, B4galt5, Cd24, Tec, Zfp513, Gpr146,
Erlin1, Onecut1, Plod2, Narf, Slc10a2, Epb41l3, Gucd1, Amdhd2, Dynlt3, INF2Q, Agfg1, Pinx1, Pold2, Spc25, Tnfaip8l2, Gnpda1, Rhbdf1, Plekhh1, Snx8, Nfil3, LOC100911671, Ube2h, Cd3e, Nol3, Manba,
Capzb, Ppp2cb, Mest, Acyp2, Tyrobp, Slco1a1, Onecut2, Slc26a1, Cib1, Rusf1, Abcg5, Btbd9, Plpp3, Pon1, Slc41a2, Arhgdia, Utp25, Cyp3a9, Myorg, Inpp5d, C5ar1, Ca2, Cyrib, Aptx, Grhl1,
Fchsd2, Icam2, Mab21l3, Fnta, Cyp51, Sltm, Abcc8, Riok2, Clec4a2, Igfbp3, Acot3, Evi2a, Pparg, Cenpf, Gtf2f1, Simc1, Hprt1, Nox4, Apbb3, Nnt, Plxnd1, Pank3, Xk, Zdhhc13, C2cd2,
Sel1l, Myo1c, Bkgd, Clic2, Ankrd13d, Col6a1, Tnip2, Igf2bp1, Nubpl, Spp1, Rfc4, Gorab, Gps1, ZFP750, IGF1SL2, Inpp1, Itsn2, Apbb1ip, Ldlrad4, Amigo1, Pycard, Plekhb2, Rhob, Igtp, Ifngr1,
Magee1, Pinlyp, Cyp1a2, DYNLT1A, Serf1, Hebp1, Stat3, Eif2s1, Tax1bp1, Lrrfip1, Lysmd4, Zwilch, Tgif1, Prr14l, Dtymk, Lgals3, Vkorc1, Akr1b1, Parva, Scd, Negr1, Gngt2, Pabpn1, Sash3, Lin7a,
Btg2, LOC290071, Cdk1, Pla1a, Kiaa0040, Cttnbp2nl, Crybg2, Meis1, CBM2, Pink1, Slc39a6, Cmtm3, Csf1r, Tmem237, Rpp38, Rpp21, Hltf, Pkia, Mvk, Nat8f4, Plekhg2, Actg1, Arhgef19, Slirp, Adam6,
Me1, Ncf4, Slc6a8, Nuf2, Lsm4, Id3, Tmem135, Slc12a7, LOC102548267, Fam216a, Smc5, Lss, Bhlhe41, Cep70, Nif3l1, LOC100912151, Lyz2, Myadm, Slc48a1, Pou6f1, Smarca2, Metrnl, Prkaa1, Lck, E2f8,
Acad10, Ca5a, Zfp354a, Sumf2, Klf3, Prorp, Cops7a, Dcakd, Capn5, GM10125, Ribc1, Cyp2d3, Pth1r, Hdhd2, Mmd2, Cdip1, Npdc1, Nadk2, Mybl1, Ptpro, Rps24, Hrk, Thoc1, Emp3, Kif3a,
Kank1, Ccdc125, Elk4, Il36b, ZFP862-PS, LOC100912093, Pdzrn3, Wbp1l, MOBQ4, Kng2, Cyb5b, Tspan18, Polb, Tkfc, Slc4a11, Ywhah, Mtmr12, Eef1g, Stx3, Lrp5, Ska1, Cblb, Itgb2, Mogat2, Dapk3,
Nnat, Akr1a1, Skil, Rpusd1, Cyria, Afg2a, Pea15, Pagr1, Wipf1, Gfus, Cd33, Notch1, Arhgap1, Cxcl13, Sgca, Msn, Hrct1, Scarb2, Gripap1, Osbpl11, Mdm2, Stt3a, Nrcam, Ccn2, Sik2,
Pcnp, Ch25h, Trmt10b, Ndrg2, Vps45, Plpp2, Prodh1, Avpi1, Agpat3, Eif3d, Rad50, Nupr1, Zfp703, Thyn1, Abcb10, Tmem140, Rtcb, S100a11, Coxfa4l3, Cenpe, Rbfa, Vnn1, Coq10b, Cpb2, Rpa2,
Alas2, Itih1, Uckl1, Exo1, Pla2g4a, Tra2a, Pcgf3, Dync1h1, Fem1c, Smco4, Tnfsf13, Ddx59, LOC100910286, Fut4, Pdgfa, Col4a2, Fyn, Fyco1, Dennd1a, Tbxas1, Lmnb1, Taok1, Bdh1, Nfia, Hes1,
Gls, Gls2, Tmem260, Zfp688, Nmral1, Mx2, Slc39a10, Kmo, Chmp2a, Clec4a3, Atxn7l1, Lig1, Rarb, Gtf3c3, Rcn1, Cyp2a2, Tor4a, Hpcal1, Abat, Pde3b, Cyb561d1, Ptgs1, Rnf144b, Ctsz, Sebox, Ift43,
Melk, Capg, Abhd15, Gins4, Cyb561, Lepr, Hsd11b1, Ptpn7, Cnksr3, Mrpl53, Lclat1, Ngdn, Ptprd, Fasn, Cotl1, Gpx3, Tex2, Arrb2, Mov10, Csad, Sult1e1, Fam110a, Gnptab, Mid1ip1, GM4961,
Ptk7, Spa17, Slc27a5, Rpl18, Lta4h, Macf1, Phlda3, Comtd1, Hsd17b7, Cstf3, Cd44, Pou3f3, Aldoa, Ppil3, Cyp39a1, Eef1d, Cela1, Plgrkt, Dhrs7, Emc1, Tbc1d1, C4bpa, Sfxn5, Slc1a4, Cacna1d,
Rrm1, Naa60, Mad2l1, Grm8, Ankrd27, Psrc1, Pafah1b1, Ptk2b, Snn, Patj, Rrp1b, Mmp12, Tgfbr1, Nsrp1, Cystm1, Galc, Atp6v0c, Tap2, Isg15, Hsd17b10, Myo5a, B4galt1, Fam184a, Ahnak, Shc1,
Srp19, Ccar1, Slco1a6, Dglucy, Tlr1, Ctsd, Pitpnc1, Kitlg, Acsl1, Akr1c14, Snapc3, Igfals, Wdtc1, Nup93, Khnyn, Cdyl2, Itgb1, Coq10a, Pabpc1l2a, Ccnd2, Il10ra, Pdk1, Tardbp, Akirin1, Slc44a1,
Cdc20, Timm17a, Ccdc17, Scaper, Arhgap11a, Ces1d, LOC120093628, Ftcd, Smad7, Emilin2, Serpinb9, Mtmr2, Cdca3, Spin2b, Ptafr, Ca3, Gpt2, Mvp, Slc16a6, Rnasel, Midn, Cfh, Pnoc, Ddx39a, Pradc1,
Tp53inp1, Rhoh, Cpt1c, Gpnmb, Prmt7, Rpl37a, Exosc1, Srd5a3, Pdlim1, Gzmk, Uba5, Fermt3, Bhlhe40, Ghrl, Cebpz, Lox, Klrd1, Smim29, Acp5, Khk, Slc25a29, Ccnd1, Psma7, Creg1, Scly,
Stom, Tstd3, Acads, LOC500013, Adipor2, Aldh7a1, Lrrc28, LOC100912449, Atg16l2, Plaat5, Cxcl1, Fnip1, Acss2, Slc46a3, Pamr1, Cstb, Batf2, Rup2, Zfp532, Adra1b, Dao, Aoc1, Serpinb1a, Fmo4, Mrpl52, Abcg1,
BCL2A1A, Zfand1, Tacc2, Josd2, Psmb9, Aen, Rt1-ec2, Pls3, Cdca7, Minpp1, Ifitm2, Hnrnpa1, Chaf1a, Stbd1, Sox6, Mfsd6, Gid4, Rgs5, Crip1, Slc25a21, Tcirg1, Hsdl2, Chic1, Riox1, Fblim1,
Tomm6, Lsamp, Slc6a13, Arl8a, Pcmt1, Uroc1, Rapgef5, Gale, RT1-Da, Tfpt, Asgr2, Elapor1, Kdr, Nmi, Acaca, Adprh, Atp6v1d, Ppp2r3a, Rnmt, Gsn, Csf1, Gckr, LOC102554026, Nap1l1, Cyp4f5,
Cd9, Lgals3bp, Pmepa1, Man1a2, RT1-CE16, Smim1, C8b, C18h18orf32, Ddx18, Ndrg3, Znrf1, Gmfg, Nit2, Ckb, Plxna1, Nck2, Myof, L3hypdh, Fgfr4, Cyp2f4, Slc66a3, Rps5, Nek6, Lancl1, Trit1,
Slc25a44, Hyal3, Gcnt4, Twf2, Sncg, Nras, Selenon, Tspan3, Slamf9, Ltk, Adamts1, Otub2, Trim41, Ints2, Utp3, Ctr9, LOC100910973, Tpm2, Spg7, Rnd2, Atp11c, Acsm3, Bicd2, Mgp, Mccc2,
Slco3a1, Brix1, Ethe1, Grk5, Col5a2, Zmat3, Adamts7, Micall2, Col6a3, Atp5if1, Clic1, Rpl19, Mat2a, Sox4, Donson, Naa40, Rpl18a, Ccdc34, N4bp1, Dhrs3, Ciz1, Slc3a2, Papss2, TMEM170, Zscan5b,
Ints4, Gtf2b, Pcca, Mgmt, Ifrd1, Cpa3, Rplp0, Itpr2, Arhgap17, Cpsf6, Rpl23a, Ppp1r18, Hmgn2, MUP8, Dnm1l, Timm8b, Impdh2, Slc2a5, Prkag2, Synpo, Rad23a, Slc6a9, Sack1h, Ube2t, Large1,
Grn, Sctr, Slc17a1, Hnrnpa2b1, Pkp4, Sema6a, Cemip2, Cmklr1, Xrn2, Ttpal, Fahd1, Ppp2ca, Pcdh20, C1qc, Gprc5c, Dmgdh, Il18bp, LOC102551360, Srrm2, Cenpk, Taf6, Eif3a, Asph, Rsrp1, Cdca5l1,
Sdr39u1, Shpk, Dkk3, Sowahc, Mok, Plxna2, Kif22, Esrrg, LOC100912041, Tpm4, Kcnj16, LOC100360470, Iqgap1, Myo1d, Ly6e, Xtbd1, Jam2, Cc2d1b, Senp3, Znrf2, Ndc1, Arhgap9, Ehd4, Actr2, Tmem252,
Fip1l1, Ajuba, Elmo2, Cd48, Srd5a1, Paqr9, Fabp12, Mycbp, Tnnt2, Dus1l, B4galt6, Faap20, Cxcl16, St3gal6, Ankrd46, Napsa, Nme2, Smpdl3a, Rab20, Ces1e, Gabarapl1, Cct8, Kif11, 6430548M08Rikl, Tc2n,
Bbc3, Agfg2, Cd14, Htra1, Agtpbp1, Mapk9, Trafd1, Eeig2, Txk, Fyb1, Tnfrsf12a, H6pd, Hfe, Flii, Ddx20, Ciita, Cd53, Orc6, Evi2b, TMEM181A, Qrsl1, Lpcat3, Acot2, Arpc2, Nsa2,
Epb41l1, Orc3, Neurl3, Tpbg, Esrra, Bphl, Fam149a, Lto1, Traf3ip2, Plvap, Adamtsl4, Pank1, Pbx3, Ppl, Nop58, Tmem86a, Cfhr1, Ccr1, Zdhhc1, Gpx8, Nol9, Ocel1, Gtse1, Actr6, Acot1,
Atf5, Upf3b, Lrtm2, Ptrh1, Camk2d, Krt18, Sh3bgrl3, Uri1, Papss1, Snrpd1, Kyat3, Slc39a4, Gcgr, Inka2, Trpm4, Ggt1, Tppp, Vdac2, LOC102554630, Tor1aip2, LOC100909739, Ddx5, Xpo4, Cct2, Cnn2,
Myl12a, Nrp2, Epcam, Pigc, Reps1, Pard3, Pdrg1, Gbp2, Rdh10, Snx2, Wls, Tfec, Racgap1, Bckdha, Mmp19, Zwint, Aplnr, Lrrc8c, Krt20, Plau, Spata13, Il1r1, Gbe1, Lama5, Pxmp2,
Polr3d, Aurkb, Mro, Npl, Dnajc12, Fundc2, Klf4, GM7935, Rasl11b, Ift74, Pgghg, Sult2b1, Map2, Pals2, Cep57l1, Casp1, Foxa3, Rbl1, Rgs10, Myo7b, Nudcd2, Zfp467, Scrib, Ralb, Glo1,
Ppp2r5a, Rnf169, Kcnk5, Agmo, Pros1, Ibtk, Ptprk, Rxrg, Hoga1, Ddi2, Smc2, Etv1, Taf11l1, LOC100911038, Dlgap1, Nckap1l, Il1rap, Bclaf3, E2f5, Pdlim7, Rpl7, Nde1, Smim3, Mdm4, Pkib,
Bub1, Ndst1, Rbms2, CFM1, Cd83, Smarca4, Dhx30, Tbcel, Rpl4, Gse1, Atp6v1f, RT1-CE5, Arl10, Ivd, Tspan33, Wars1, Gpx2, Clec4a1, Ccl26, Csnk2b, Ano6, Hdgfl3, Trappc4, Mmp2, Mrps30,
IGHM, LOC100912602, Tmem184c, Cpox, Erg28, Ppp2r5e, Gla, Kdelr3, Cox7a1, Fcgr3a, Enc1, R3hdm2, Idua, B3galnt1, Gstp1, Akr1c1, Tacc1, RNASET2A, Parp8, Cdyl, Olr59, Pttg1, Zfas1, Alg13, Bbox1,
Rnf39, Sqle, Aplp2, Zyg11b, Herpud1, Vrk1, Eif3f, Krt19, Ptpn2, Vopp1, Cyp2t1, Trib3, Acer2, Ptpn6, TCPM1, Ero1b, Olr1, Slc25a4, Iqgap2, Slc60a2a, Cyp1a1, Gadd45b, Cgrrf1, Eef1b2, Col4a1,
Coa5, Tgfb1, Dcaf15, Zkscan1, Cd99l2, Slc6a12, Hnrnpa3, Mcts2, Cox16, Skida1, Il2rg, Rhoc, Scamp5, Ncoa4, Proc, Gucy1b2, Ttk, Tom1l2, Psmb10, Pald1, Lhpp, Slc15a3, Aebp1, Ctla2a, Glrx3,
Hsd11b2, Dpp4, Dgkh, Mis18a, Slc49a4, Laptm5, Actn1, Cd276, Apobec1, Dgka, Tshz2, Adk, Wdr73, Arid5b, Catsperz, Ppil1, Nifk, Pfkfb1, Cdca2, KIS2, Mfge8, Rnf121, Haao, Herc1, Gask1b,
Ebi3, Vwf, Tpm3, Dut, Aadat, Aspdh, Fxyd2, Kif20a, Rpl13a, Rac2, Ppp1r15a, Kif18b, Nol12, Hdac11, S100a14, Traf3, Arhgdib, Filip1l, Gins1, Ak6, Jpt1, Vamp7, U2af1, Man2b1, Elovl5,
Pygb, Nfe2l2, Rgs2, Ubtd2, Prr5, Sri, Psmc3ip, Rnf141, Dhrs7b, Rps6ka3, Glyatl2, Ppid, Otud6b, Slc66a2, Fam180a, Dclre1a, Nek1, Gadd45a, Ccdc28a, Slc22a4, Ccdc25, Homer3, Unc5cl, Rab30, Rps6kb1,
LOC102551211, Rtl6, N4bp2, Ppif, Eci1, Serpina3n, Prkcsh, Itga6, Cnpl, Trmt61a, Slc38a6, LOC257642, Clybl, Crls1, Pkp2, Fdps, Exosc9, Ulk2, Dcaf11, Anxa1, Ywhab, Tmbim6, Gcdh, Lsm3, Abhd4,
LOC102553824, Elp6, Usp14, Prickle2, Abi3, Pmf1, Cd5l, Afg1l, Tsc22d4, Cyp17a1, Thnsl1, Cd300c2, Eif2d, Hyou1, Prkaa2, Commd3, Akip1, GM14744, Rpl27a, Slc13a4, Espl1, Tapbp, Cdkn1a, Sema6d, Pkdcc,
Srfbp1, Dusp22, Klf2, Mpzl2, Ehbp1l1, Siva1, Igfbp5, Coq7, Urb1, Wdr54, Sdr42e1, Samd9l2, Aspm, Plekha8, Epha10, Slc5a6, Dnase2, Dot1l, Rxylt1, Obp3, Chac2, Icam1, Mrto4, Gar1, Odf2l,
Stradb, Npc2, Ddx1, Nrg1, Eml4, Tjp2, Pira2, Mtmr7, Srxn1, Sdcbp, Ddx27, Ctss, Lcn2, Gstp3, Arhgap27, Col1a1, Arhgap26, Adora2b, Rfc3, Eef1akmt1, Jun, Rtn4, Anxa7, Gjd3, Map3k20,
Crppa, Ralgds, Lst1, Rps3, Lgals1, PRSS43, Dhfr, Itgal, Efna5, Nat9, Rpf2, Cxcl10, Maco1, Palld, Mex3c, Slc29a3, Ptprs, Cars2, Atosb, Zfp612, Mpg, Tma16, Tbc1d14, Dram1, Eed,
Qdpr, Deptor, Ppia, Bet1, Dpp6, Lmbr1, Ggh, Rnf125, Atp2a2, Igfbp2, Setd4, Tmem106a, C8a, Fmo3, Fgl1, Vps36, Mdc1, Zfyve1, Tlr7, Ceacam1, Slc35f5, Clip2, Atp2c1, Syne2, Slc7a14,
Hacd3, Ptgfr, Dtl, Tmem120a, Ammecr1l, Rps8, Fxyd3, Nhej1, Map3k6, Plin2, Pm20d2, Vamp4, Tmem82, Rps15a, Cd163, Acss3, Shmt2, Tusc3, Myl12b, Tpd52, Nopchap1, Cldn12, Slc25a24, Cbx1, Tcp11l2,
Ccl21, Mast2, Pcna, Spcs1, Nnmt, Fcnb, Skap2, Acly, Prnp, Pld3, Snrpd3, Hectd1, Slc25a28, Mafk, Cdadc1, Afmid, Plek2, Tm4sf20, Dpys, Fam3c, Prom1, Gpat4, Nrros, Scmh1, Tacc3,
C13h1orf115, Aurka, Snrpa1, Hk1, Clec12a, Ergic1, Eml2, Gucy2c, St8sia3, Pstpip1, Chsy1, Dcaf8, Cmtm7, NUDT10, Pfkp, Selenbp1, Cgref1, Tlnrd1, Baat, Lrrc40, Ier5, Tmem68, Golph3l, Pctp, Scfd2,
Hykk, Pclaf, Gas6, Gck, Gdf15, Slc31a1, Arpc1b, Mrpl47, Faf1, ZMIZ1OS1, Utp4, Bex3, Arrdc3, Ugt2b1, Btd, Gnl2, Slfn2, Dstl1, Id2, Cxxc1, Cenpm, Lima1, Ddias, Rprm, Dym,
Rnase4, Vxn, Ramp1, Lpxn, Chmp1b, Gas2l3, Cobl, RT1-Ba, Arfrp1, Il17re, Caprin1, Gnmt, Abhd10, Ica1, Foxa1, Ddit3, Aldh1a1, Pdcd2l, Cutal, Rpl22, Plk1, Spc24, Ces2el1, Ppp1r36, Trib2,
Zc3h15, Rem2, Armcx3, Sez6, Igfbp1, Elovl6, Nagk, IFI211, Adam2, Ifi44l, Gnb1, Nr3c1, Esco2, Plk4, Ccl3, Robo2, Pla2g12a, Psmd13, Cyp4f4, Il18, Acad8, Lysmd2, Blcap, Rrp9, Efcab7,
Mtch2, Dab2, Snx5, Ccr5, Agpat4, Atox1, Nfix, Stau2, Aldh6a1, Crat, Pdk2, Apmap, Fat1, Dusp2, METTL7A1, Rpl11, Arhgap30, Slc37a4, Snx24, Pmpcb, Irak2, Tsr1, Hibadh, Lonp2, Lect2,
Blnk, Mdh1, Adgre1, Plin3, Crlf3, Rdh11, Tubgcp2, Ccne1, Insig1, Ppp1r12a, Hes6, Mphosph6, Tmem132a, Cyp2j3, Ccdc66, Slc39a8, Ufd1, Hck, Pdk3, Vegfb, Rb1, Abhd13, Ankh, Ak4, Amn1,
Fads2, Dcn, Trip6, Chrd, Csrnp1, CGCT, Pgm1, Pex5, LOC102550606, Ilf2, Card10, Acat2, Gria3, Uap1l1, Bud23, Slc25a23, Prodh2, Gng2, Retreg1, Dab1, Ipo4, Aldh1l2, Cenpu, Paip2b, Dipk1c,
Tmcc3, Ppp2r2d, Rbm43, Rell1, Nudt5, Atp1b1, Crip2, Guk1, Meox2, Dpcd, Cryl1, Rab40b, Fam220a, Aldh3b1, Slc2a6, C5h1orf210, Top2a, RT1-S3, Eef1e1, Spring1, Arhgap6, Gulo, Nr1i3, Igfbp4, Mapk8ip1,
Wwc3, Nop14, Tax1bp3, Spdl1, Tubb6, Sccpdh, Hmgn3, Ccdc9b, Atp10d, Ccdc86, Usp9x, Anks1a, Nusap1, Spic, Reps2, Pycr2, Grhpr, Gpm6a, Trmt6, Prkch, Oplah, Hat1, Bdp1, Nup205, Alox5,
Rpl34, Sgcb, Piezo1, Aldh5a1, Ttc7a, Slc22a17, Pcsk9, Adgre5, Gmnn, Wsb1, Ptpn1, Cxcl14, Hsd3b7, Fgr, Hdac1, Dbndd2, Trappc9, Fzd4, Selenom, Rgs3, Bcor, Sesn1, Zpr1, Fhip1b, Ackr3,
Cdt1, Tapt1, Shtn1, Rtn4rl2, Mpst, Cdkl2, Tasor2, LOC100910424, Ddb2, Sub1, Flna, Stx8, Atp23, Ube2g1, Fdft1, Nectin2, Sfxn4, Mcub, Abcb1a, Ca1, Edc4, Sting1, Fdxr, Trim47, Kctd10,
Inmt, Tyms, Eri2, Tomm20, Iws1, Ifitm1, Rpusd3, Batf, Pitpnm1, Rdh7, Kiaa1191, Aldh2, Ednrb, Mob3a, Tubb5, Nup43, Nr1h4, Lamc1, Aldh18a1, Trip10, Psmb8, Cldn25, Smarcd3, Inhbb, Cd38,
Fbp1, Sgf29, Stk17b, Zmat2, Atrnl1, Hao2, Mrpl39, Pcsk6, Dpy19l3, Tmem185b, Cerk, St6galnac2, Pla2g15, Sc5d, Daxx, Nkg7, Lamc2, Vcan, Ugt2b34l1, Siral1, Spag5, Myo1f, Ugdh, Sesn2, Tp53rkb,
Rnd1, Tmem245, Bub1b, Axl, Tmed3, Srebf2, Pld4, Rmc1, H2az1, Gpsm3, Prkcd, Nipsnap1, Prxl2c, Lrp2, Sil1, Ermard, Socs2, F12, Lhfpl2, Zc2hc1a, Rrs1-ps9, Sdad1, Igsf6, Lrp3, Enpp3,
St3gal2, Bag6, Aaas, Pmm1, St14, Pvr, Myo1e, Map2k6, Il7r, Mybl2, Erp44, Itga7, Evi5, Adhfe1, Hmgcs1, Qpct, Prph, C1qb, Plcd4, Ptges2, Lcp1, Abhd12, Ppp1r2, Cblc, Gsta3,
Mphosph10, Cemip, Rida, Slfn9, Veph1, Mcm5, Sfrp1, Plxnb1, Mab21l2, Rhbdf2, Abcc5, Klf6, Gnai2, Gga2, Mnd1, Plekhb1, Selenop, Dcxr, Gpatch11, Pno1, Abtb3, Abcc3, Pkd2, Mospd3, C11h3orf70,
Polr1a, Cadps2, Ifi30, Traf4, Mgat4b, Crnkl1, Cenpw, Me2, Frmd8, Nfatc1, Slc20a1, Tomm5, Wdr43, Atp6v1e1, Arl11, Plscr1, Ftsj3, Rnf20, Jam3, Rragc, Prr13, Slc25a13, Adprs, Abcc6, Slc4a1,
Trex1, Epha2, Glyat, Mettl15, Cct4, Tnfrsf1b, Epb42, Ube2l3, Psmd6, Acot9, Asf1b, Hsd17b6, Pln, Ptbp1, Pltp, Sdf2l1, Ap3m2, Atp8b4, Bzw2, Rap1gap2, Timp2, Tgfbr3, Cyp4b1, Ppp1r9b, Ablim3,
Gm2a, Tbc1d2, Gas5, Rwdd2b, Tnfrsf9, Otc, Socs5, Naa30, Mvd, Gjb5, Sptssa, Tef, Serpinf1, Dpysl2, Sptbn2, Fbxo9, Ctdsp2, Suclg2, Bola2, Hycc2, Ephb6, Sod3, Atg13, Cygb, Pcolce,
Slc25a45, Adam8, Pla2g2a, Ccl6, LOC102554403, Me3, Reep5
